Gene set: CPC014 A549 24H-BRD-K12105018-10.0
Species: Homo sapiens
Database: Enrichr library LINCS L1000 Chem Pert
Set type: genes differentially expressed after treatment with a drug or compound
Resource: https://clue.io/

Up-regulated or higher (62):
ABCE1, ADAMTS8, AGO2, AICDA, AKAP13, ALPK1, APOE, ARHGEF3, ASCL1, ATP2B1, ATP6V0E1, ATXN10, B9D2, CASKIN2, CAV2, CCDC92, CCKBR, CCNA2, CDC14A, CETN2, CHD5, CRIM1, DGCR6L, DNAJC6, DNM1L,
DOCK6, DPT, EHD2, ELP4, EPS15, ESR1, ETV2, FOXC2, FOXF1, FRS2, FUBP1, GJD2, GNL3L, GTF2H2B, HCG4B, HESX1, HSPA1L, IL16, IL17RC, IRS4, KIAA0509, L1CAM, LMO4, NOL3, NOS3,
OGFRL1, PPFIBP2, PPIA, PRKCI, PRKX, PRR14, PTGDR, PTPRO, RASGRF1, STUB1, WSB1, ZXDB

Down-regulated or lower (77):
ABCD3 ACRV1 ACTB ACTR5 ADCK2 ADCY2 ADGRE5 AMH ANGPT2 ANKHD1 ANXA5 AP1M2 AP3S2 AQP1 ARAP3 ARMC9 ASB1 ASTN1 ATP6V1D BCL6 BSPRY BTD CCDC40 CCPG1 CD7
CD86 CDK10 CENPS CEP135 CEP57 CHD7 CHD8 CHD9 CHST3 CIAO3 COL5A1 CYP2D6 DAXX DCAF13 DCAKD DEGS1 DEPDC5 DSG2 DUSP3 ECEL1 EED EPB41L1 ESRRA FGFR2 FIRRM
GDF2 GM2A GNB3 GNPDA1 GUCY1A2 IFNA2 ITGB3BP JMJD6 LAGE3 ME2 NREP NUP93 OXCT1 PGRMC1 PPID PPP1R13B PSME2 PTPN13 RETREG2 SATB1 SLC25A16 SMYD3 STAT5B TFDP1 THAP11
TOR1A UBE3B
